Organism: Homo sapiens
Source: Enrichr library Sciplex Drug Perturbation Signatures 2025
Set type: genes differentially expressed after treatment with a drug or compound
Resource: https://jaspar.elixir.no/

Up-regulated or higher (500):
ABCC2, ABLIM1, ABTB3, ACSL3, ACTN1, ACTN4, ADGRE5, AFG2A, AGPAT5, AGTPBP1, AHNAK, AHNAK2, AKAP13, AKAP9, AKR1B10, AKR1C2, AKR1C3, ALCAM, ALDH1A1, ALDH3A1, ALDH7A1, ALG13, ALPK1, ANKRD12, ANKS1A,
ANLN, ANO10, ANP32A, ANXA1, ANXA2, AREG, ARF3, ARFGEF1, ARHGAP11B, ARHGAP21, ASPH, ASPM, ASXL2, ATAD2B, ATAD5, ATP5F1B, ATP5MC2, ATP6V1C1, ATXN10, AUP1, B2M, B3GALNT2, B4GALT5, BAZ1B, BCAP31,
BCCIP, BICD1, BPTF, BRAF, BRI3BP, BRIP1, BTBD7, CALM1, CALU, CAMK2N1, CAMSAP2, CANX, CAPN2, CARMIL1, CBL, CCDC138, CCDC14, CCDC18, CCDC47, CCDC88A, CCND1, CCNI, CCT6A, CD81, CD99L2,
CDC42EP4, CDC50A, CDCA7L, CDH4, CDKAL1, CDT1, CEACAM19, CENPP, CEP112, CEP128, CEP250, CEP290, CHD4, CHD9, CHEK2, CHIC1, CHN1, CHRNA5, CINP, CLIP1, CLSPN, CLTC, CMSS1, CMTM4, CNKSR3,
CNTLN, CORO1C, COX7C, CPLX2, CPSF1, CSGALNACT1, CSTPP1, CTCF, CTNNB1, CTNS, CTTN, CYFIP1, CYP24A1, DAND5, DCAF7, DCAKD, DCBLD2, DCTN4, DDAH1, DDI2, DDX1, DEAF1, DEK, DENND5B, DERL2,
DIAPH3, DIP2A, DLG5, DNAJC1, DNAJC22, DNM2, DNMT1, DOCK1, DTNB, ECE1, EDN1, EGLN1, EHD1, EIF3E, EIF3K, EIF4B, EIF4G1, EIF5AL1, ELF3, EMC8, ENAH, EP400, EPHX1, ERBIN, ERI1,
ERI2, EXT1, EZH2, FAF1, FAM13B, FAM168B, FANCC, FANCI, FARS2, FAT1, FAU, FBXO16, FBXO17, FDPS, FLNB, FOSL1, FOXA2, FOXJ3, FRMD5, FTL, FUBP1, GABRB3, GAN, GAPDH, GCLM,
GIT2, GLCE, GLI2, GLIS3, GNPNAT1, GPAA1, GPBP1, GPX2, GRB2, GSTCD, GTF3C1, H1-3, H3-3B, HADHA, HDAC4, HDGF, HEATR5B, HELB, HELLS, HERC2, HILPDA, HNRNPA1, HNRNPR, HNRNPU, HSP90AB1,
HSP90B1, HSPD1, HUWE1, IGF1R, IGFBP3, IL6ST, ILRUN, INVS, IPO11, IQGAP1, IRF2, ITFG1, ITGB1, ITM2B, JAK1, JPT1, JUP, KDELR1, KHSRP, KIAA1671, KIF13B, KIF18B, KIF20B, KNTC1, KPNB1,
KRT18, KRT7, KRT8, KTN1, LARP1, LASP1, LEPROTL1, LGALS3, LHFPL2, LIMCH1, LIMS1, LIN54, LLGL2, LMAN2, LOXL2, LRIF1, LRRFIP1, LSM14A, LUC7L, LY6E, MAP1B, MAP3K4, MAP4, MAPKAP1, MARCHF6,
MARK3, MAVS, MBD5, MCFD2, MCM7, MED13L, METTL15, MGME1, MGRN1, MGST1, MIB1, MIGA1, MIS18BP1, MKI67, MLLT10, MLLT3, MMS19, MORC4, MPG, MPRIP, MPZL1, MRPL30, MRTFA, MTCL1, MTFMT,
MTHFD1, MXD3, MYBBP1A, MYDGF, MYH9, MYL12A, MYL6, MYO19, MZT2B, NAA50, NACA, NBDY, NCAPD2, NCAPG2, NDUFS4, NF1, NFIA, NHSL1, NOP58, NR4A1, NRCAM, NTRK3, NUDT19, NUDT5, NUFIP2,
NUP133, NUP210, NUP85, OSGIN2, OTUD7B, PA2G4, PANK2, PARP1, PAXBP1, PBX1, PCLAF, PCNA, PDE10A, PDE3A, PDE4B, PDK4, PDZD8, PEAK1, PFKL, PGRMC1, PHB1, PHC3, PHF21A, PIGN, PIGX,
PKM, PKP4, PLCH1, PLD5, PLPBP, PLS3, PM20D1, POGZ, POTEF, PPARD, PPP1R12A, PPP1R12B, PPP2R3C, PRAG1, PRIM2, PRKDC, PRMT3, PRP4K, PRR11, PRRC2B, PRRC2C, PRSS23, PTPN11, PTPN9, PTPRM,
PUM3, PUS7, PWWP2A, PXDN, RAB10, RAB3GAP2, RABGAP1L, RALGAPA1, RARB, RASSF3, RBBP6, RBL1, RBM15, RBM25, RBM33, REEP4, RHOBTB1, RNASEH1, RNF213, RNFT2, RNGTT, ROBO1, RPL15, RPL31, RPL7,
RPS4X, RPS5, RPS6, S100A10, S100A4, SAFB, SAV1, SCRN1, SDHA, SEC23IP, SEC61A1, SECISBP2L, SELENOI, SEMA3C, SEPTIN9, SERBP1, SERPINB1, SETBP1, SETX, SF1, SFMBT2, SFXN1, SFXN2, SH3RF2, SHC1,
SKA3, SLC11A2, SLC25A17, SLC39A11, SLC40A1, SLC45A4, SLC4A2, SLC7A11, SLC9A2, SLIT3, SLTM, SLX4IP, SMAD3, SMARCC1, SMC4, SMYD4, SNRNP200, SNRPA1, SNRPB, SNRPD2, SOX9, SPATS2L, SPTBN1, SRBD1, SRMS,
SRRM1, SRRM2, SRSF4, SRSF6, SSH2, SSR3, STX8, SYNRG, SYT1, TANC1, TAOK1, TBC1D31, TBC1D5, TBX3, TES, TFAP2A, TFDP2, TGFB2, TGFBRAP1, TGOLN2, TKT, TLN1, TMCC1, TMEM161B, TMEM165,
TMEM260, TMTC2, TNFRSF10A, TOP2A, TOP6BL, TPR, TPST1, TRIM28, TRIM37, TRIP11, TSPAN14, TSR1, TTC7A, TUBB, TXNL4A, UBB, UBE2G1, UBE2N, UBE2V2, UBE3C, UBL4A, UBTD2, UBTF, UBXN2A, UCHL1,
UNKL, UQCC1, USP32, VGLL4, VKORC1L1, VPS53, WDHD1, WDR20, WWC1, XRCC6, XRN2, XXYLT1, YLPM1, YME1L1, YWHAB, ZBTB7A, ZC3H13, ZC3HAV1, ZFAND5, ZFR, ZNF496, ZNF638, ZNF7, ZNFX1, ZSWIM6

Down-regulated or lower (500):
TAX1BP1, APLP2, CBFA2T2, CEP170, ZNF609, UGDH, CNST, RHOF, RAP1B, ACIN1, BCAS3, TGFBI, EFNA5, UBE2K, VMP1, OPHN1, MEF2A, GMPS, SKIL, TRNP1, CD44, ATG5, LRP10, RBM6, JMJD1C,
AFF1, CDK19, FBXW7, FRK, EXOC6B, ARHGAP35, TRIP12, PSMD5, ZZEF1, RAPGEF1, AKT3, PTEN, ARID2, SYAP1, RHPN2, TNPO1, KLF3, UBE2E2, UTRN, DARS1, TM4SF20, PHACTR4, RAB1A, GPRC5A, FTO,
TOP3A, ATXN3, USP24, NPLOC4, BRD10, SMIM14, ABL2, FBXO11, ABCC3, BLTP2, RPL5, ELMO1, DHX37, RNF169, NOL11, SECISBP2, DENND4A, ACACA, SENP6, ASH1L, CPT1A, CCDC91, NUP153, NPAS2, EEIG1,
UBE2H, CD320, PRPF8, RARRES1, ZBTB38, CLIP2, TCF12, PPP1R10, USP36, ARFGEF2, IGFBP4, COA1, KDM4B, URI1, SH3D19, BIRC6, RAD51B, RPS8, MISP, S100A6, LRRK1, SREBF1, SEC23A, SEM1, LRPAP1,
BAIAP2L1, KLF12, SREBF2, THSD7A, RIOK3, RPL23, RERE, BRD4, MUC5B, GPHN, GNAQ, PCBD2, EP300, FBXL17, GAPVD1, RBM39, LPP, YBX3, PDLIM5, ERC2, SUMF1, SEMA4B, AK1, MYO5C, PAWR,
RNF115, IRS2, BLMH, LAMB1, VPS54, SRGAP1, ABHD3, CHD8, ERRFI1, CTSA, USP42, PPFIA1, VPS51, SLC35H1, CNTNAP3, TSC2, LTBP1, ITPR2, ENSA, CNKSR2, HNRNPF, PICALM, FER, SLC22A3, ATP2B1,
TAOK3, RTN4, LPGAT1, NFIB, TACC1, PDE8A, FAM107B, LCLAT1, PLPP1, TOM1L2, SRPK2, LGR4, PIKFYVE, PPP3CA, CPEB4, NEDD4L, SCAP, PRKAR2A, STAG2, MYADM, DHX29, MAP2K4, PLA2G4A, KANK1, AKR1B1,
ABI2, FBXO34, OPA3, TMEM51, FNDC3A, MSH6, MNAT1, NRG1, SERINC5, GPR39, ETNK1, NHERF1, TXNRD1, BAZ2A, ARMH3, TRIO, MAP4K4, PTGR1, PTPN12, ABCC4, PPHLN1, ANKIB1, BDP1, RAD23B, TNRC6B,
ARIH1, MAP4K3, SSR1, IGSF11, FBXO42, HSPA5, PIAS1, PALS1, XIAP, TCF7L2, TMOD3, SMAD2, SWAP70, TRAPPC9, HKDC1, UHRF2, MUSK, FCGBP, LETMD1, CXXC1, CHCHD2, FRMD4A, BMPR1B, APP, FN1,
SLC38A1, NCOA7, IGF2BP3, PTPN14, PTK2, TARS3, RAD9A, CNTN1, BLVRA, WDR7, MDM2, PLEKHA6, HERC1, ZFAND6, LRPPRC, NFAT5, CLTA, BRWD3, GFPT1, ASAP2, HDLBP, PROSER3, CNOT4, LINGO2, UBC,
TEAD4, USP33, ZDHHC21, CDS2, AAGAB, SH3KBP1, PPP2R5E, PRKCA, ATOSA, CYP2S1, MPHOSPH9, CA12, NCKAP1, RPS3, SF3B1, MAP3K20, DOCK5, TGFBR3, NIN, FHIT, MORF4L2, AOPEP, RSL1D1, ADGRL2, AATF,
CHORDC1, PRPF3, KIFC3, ARSD, TFPI, WDFY1, SLC35F3, DUSP16, DSCAML1, PER2, GPCPD1, SBF2, SLPI, KMT2E, NOSTRIN, TP63, CACNA2D1, NRBP1, TMEM245, ABHD12, MAP2K5, NSD1, MAP3K2, RPLP1, AQR,
VTI1A, CYB5B, SETD2, SVIL, FBXL20, ZMYND8, PIP5K1A, HMBOX1, PSEN1, ERICH1, DNAAF9, KDM5B, MCPH1, MKLN1, IGBP1, STIM1, MACROH2A1, ING5, GALNT10, SRGAP2, CTSB, CEACAM6, SLC25A13, KRT81, UBE2D2,
HADHB, PPP1R21, CCM2, CNTNAP3B, VPS35, SPIRE1, SIPA1L3, ANKH, MAML3, PSMD1, DCP1A, CUX1, HSPA8, ZFHX3, DNMT3A, SEC13, DYNC1LI2, ARL15, LDLRAD4, NCOA3, DDX17, PCDHB16, ZMPSTE24, GALK2, SPRED2,
TET3, CAB39, PPP4R1, NCEH1, ZKSCAN1, KYNU, ARHGEF11, EIF4G3, CPPED1, PPA2, ARHGAP26, ZMYM2, N4BP2, ASAP1, LRMDA, GCLC, DLG1, RREB1, MUC5AC, PGK1, PCDH9, GCN1, HM13, AGR2, RHOT1,
BCL2L1, ZNF780B, NIPBL, SLC27A4, UBE4B, SGPP1, DNM1, TIGAR, PTMS, THRB, THSD4, NCOR1, METTL16, TBX18, KPNA6, SBNO1, USP47, SIN3A, ABL1, GRAMD1B, MYO1E, SHTN1, ARHGAP12, NQO1, FGFR1,
USP34, ETV6, MIA2, RPS19, MAGI3, RNF149, DHRS3, SMURF1, CSNK2A2, USP8, SLC4A7, WWTR1, POC1B, MYO1D, PDE4D, MEIS3, RETREG3, ACYP2, ZFAND3, ZNF652, SLC20A2, FDFT1, BTBD9, GPATCH8, SSH1,
SYNE2, CDC37, TMEM263, PLCB1, RASAL2, UNK, MAP2K3, STXBP1, TTC39B, TANK, KIF1B, LRBA, ITGB5, USP53, TASP1, UNC5D, MACF1, YAP1, FILIP1, SGMS1, RPL26, FGD6, TPI1, RPL19, FGA,
GDI2, NINL, ARHGAP5, BMP6, SLC23A1, LPAR1, NTN4, TMEM164, CBR4, CACNA1D, IP6K2, SOS1, EPS8, SEC11A, AHCYL2, EHBP1, OTUB1, HECTD4, ATP9A, EML4, PUM2, ARHGEF3, IQCB1, PARD3, PKN2,
FNBP4, EIF2S2, KDM6A, FAF2, XPR1, TTC28, KDM2B, KDM3B, TMEM123, CLU, TNRC18, CHD1, SIK2, ANO6, SEMA3A, RHOBTB3, SUCLG2, P4HB, FOXP1, SAMD4B, RICTOR, DPY19L1, VPS35L, GRAMD1A, CNNM2

Set: A549 MOTESANIB DIPHOSPHATE 10NM 24H
